Organism: Rattus norvegicus
Source: Enrichr library TG GATES 2020
Set type: genes differentially expressed in rat or human cells and tissues after a compound
Resource: https://toxico.nibiohn.go.jp/english/

Genes (186):
Ugt2b1, Eid2, Gstt1, Hibch, Trim47, Adora2b, Cep152, RT1-CE1, Psmb8, Irf7, Cers6, Mcpt1, C1h19orf12, Abhd2, Spic, LOC501038, Robo2, Pkib, Gzmm, Gzma, Ednra, Cemip2, GM14744, Plau, Igg-2a,
Ccl24, Inmt, Hsd17b7, Me1, Spin2b, St6galnac4, Ptrh1, G0s2, Slfn3, Cmpk2, Nfatc2, Mcrip2, Timp3, Abcb1a, Ccl5, Cyp4a8, Dhrs1, Tfb1m, S1pr2, Mx2, RT1-S3, Elovl2, Rpp38, MUP8, Mbp,
Glyatl2, Il7r, Aldh1a7, Fxyd5, Spmip11, Cyp3a9, Plin2, Adora1, Htatip2, Adss1, Paqr9, Cyp2j4, Abcc3, Ubd, Sebox, LOC100910558, Inpp5d, Ncoa5, Ms4a6a, Parp4, Steap3, Rbp1, Lgals3bp, Apol7a, Akr7a3,
Ltbp4, Slc34a2, Cystm1, Ttpal, Plekha4, Aif1, Slc43a2, Tcn2, Gsr, RT1-T24-4, Pacrgl, Yars2, Dab1, Ptprf, Mnd1, Aldh1l2, Gfra1, Trub1, Pter, Slco1a4, Socs7, Slc16a13, Dao, Cyyr1, Plbd1,
Lrrc26, Dmgdh, LOC684841, Eif4ebp3, Laptm4b, Slc16a10, Wfdc2, Bco1, Klrg1, Gstt3, Ctla2a, Slc28a2, Psmb9, Phgdh, Slc17a4, Atp2b2, Igfbp3, Sema4a, Tnfrsf9, Inhbe, Mmgt1, Prkag2, Arpc4, Acat2, Anxa7,
Acmsd, Metap1d, LOC102553824, Mrs2, Enpp5, Idi1, Cxcr4, Mrps27, Lyrm7, Enc1, Cyb561, Mx1, Rac2, Gpsm3, Psat1, Fabp2, Stac3, Sugct, Mrps33, Slc6a6, Zfp207, Cd7, IRGM1, Slamf9, Fcer1g,
Cyp26a1, Gsta3, Phospho1, Adh4, Gimap4, Acsm2, Apbb2, Acss2, Enpp4, Scn1b, Kdm6b, Ppp1r3b, Abcd3, Fcgr3a, Hpgds, Fads3, Lox, Ifitm3, Lpar2, Gpd1l, Sirt4, Aldh1a1, Ca2, Prune2, Lst1,
Isg15, Gpm6a, Apoa4, Fcna, Ugt2b34l1, Rt1-ec2, Cyfip2, Ephx1, Por, Cyp1a1, Serpina6

Gene set: 28d CPP
